Amitriptyline-160 mg/kg in Water-Rat-Kidney-3d
Rattus norvegicus, Enrichr library DrugMatrix

Set type: genes differentially expressed in rat or human cells and tissues after a compound
Resource: https://ntp.niehs.nih.gov/drugmatrix/

Up-regulated or higher (320):
Aadat, Abhd14b, Acaa1b, Acaa2, Acadm, Acox1, Acss2, Adh1c, Adhfe1, Adi1, Auh, Ak3, Ak4, Akr7a3, Akt2, Aldh3a2, Aldh6a1, Ammecr1l, Anapc5, Ankrd46, Anp32e, Arf4, Arid2, Arl1, Aspa,
Atad1, Atp1b3, Atp5f1d, Atp5mc3, Atp6ap2, Atp6v0b, Atp6v1a, Atp6v1c1, Atp6v1c2, Atp6v1h, Bcap31, Bckdk, Bdh2, Bkgd, Bri3, Bsg, Btbd1, Btf3, Btg2, Bud31, Bzw1, C13h1orf115, C17h6orf62-ps1, C1qbp, C20h6orf136,
Ca2, Calm3, Canx, Ccni, Cd63, Cd74, Cdk11bl1, Cdo1, Chmp5, Cib1, Cisd1, Clcnka, Cldn3, Clp1, Clpx, Cmpk1, Cndp1, Cnpy3, Coa5, Comt, Cpq, Cpt1a, Cryz, Ctbp1, Ctdsp1,
Cth, Ctsh, Cul3, Cxcl10, Cxxc5, Cyb5a, Cyp2c6, Cyp2e1, Cyp4a8, Dcxr, Ddc, Ddx27, Ddx6, Degs1, Dhtkd1, Dio1, Dmgdh, Dock8, Dpp4, Dram2, Echs1, Eci3, Eef1b2, Egf, Ehhadh,
Ei24, Eif4g2, Eif5, Emc3, Fbxl5, Fbxo9, Fmo1, Folr1, Fth1, Gabarap, Gclc, Gdi2, Glul, Glyatl2, Gnptg, Gpx3, Gstp1, Gstt3, Gtf2h5, H1f0, Hacl1, Hbs1l, Hdac6, Herpud1, Hibadh,
Higd2a, Hnmt, Hpgd, Hsbp1, Iah1, Idh3g, Il33, Immt, Ip6k2, Ipmk, Isoc2b, Itm2c, Ivns1abp, Kansl2, Kdelr1, Kgd4, Kiaa1191, Klf9, Klk1b3, Pnp, Lad1, Lamp1, Lamtor1, Larp4b, Ldha,
Lmcd1, LOC103690178, LOC120102456, LOC690109, Lrpap1, Lsm14a, Lyplal1, Macrod1, Maf1, Mal2, Manba, Marchf6, Mbtps1, Mccc1, Mcee, Mllt6, Mrfap1, Mrpl32, Mrps12, Mrps24, Mrps31, Msrb1, Mtm1, Nat8f3, Ndrg1,
Ndufa3, Ndufb11, Ndufs7, Nedd4, Nit1, Nme3, Nnt, Nr1h4, Oxa1l, P4hb, Pabir1, Pah, Pbld1, Pcbp1, Pck1, Pdia3, Pecr, Peli1, Per1, Perp, Pgam1, Phb2, Pigr, Pkig, Plac8,
Plau, Plbd2, Plekhb2, Pnpla2, Pnrc1, Pole4, Ppfia4, Ppm1b, Ppp1r1a, Ppp1r1b, Ppp2ca, Ppp2cb, Ppp2r1b, Prr14l, Psma1, Psmd3, Ptpro, Pttg1ip, Pyroxd2, Rab11b, Rab29, Rad23b, Ranbp1, Rap1gap, Rbpms2,
Rere, Retsat, Rhot1, Rin2, Rnf114, Rnf19a, Rnf5, Rnpep, Rnps1, Rpl6, RT1-Da, Rtl8a, Sccpdh, Scoc, Sdcbp, Sdhb, Sdhd, Sec11a, Selenbp1, Selenof, Selenop, Septin4, Serp1, Sf3b2, Shisa5,
Slc19a1, Slc22a1, Slc22a18, Slc22a2, Slc22a5, Slc25a10, Slc25a3, Slc25a33, Slc27a2, Slc38a3, Slc3a1, Slc6a18, Slc7a12, Slc7a7, Snw1, Snx3, Snx5, Spp2, Sptbn1, Sptlc1, Srsf11, Srsf5, Stard7, Stmp1, Dst,
Sumo3, Swi5, Sypl1, Taldo1, Tbc1d14, Tcp1, Tff3, Thada, Timm21, Tjp1, Tmbim6, Tmem147, Tmem205, Tmem252, Tmem50b, Tmlhe, Tmt1a, Tns1, Tomm22, Tprg1l, Tpt1, Trappc1, Trim28, Tsc22d1, Tsc22d3,
Tspan3, Txnip, Ube2b, Ube2z, Ubl3, Ubqln1, UGT1A6, Uqcrc2, Uso1, Usp2, Usp5, Usp8, Vegfa, Vkorc1, Vmp1, Wbp2, Wdr1, Xxylt1, Ybx3, Zfp354a

Down-regulated or lower (280):
Tmed7, Tbca, Anpep, Washc3, Hmga2, Luc7l2, Trpm7, Tceal9, Lamtor2, Dyrk2, Hao2, Dnpep, Galnt11, Smad5, Osgin1, Hspa8, Acsm2, Babam2, Mtarc2, Vps51, Baat, Pfdn2, Bex3, Zfp36l1, Use1,
Irak1, Ctsl, Ctnnal1, Acly, Ran, Rps19, Cycs, Txn1, Rab17, Zdhhc16, Nme2, Papola, Smim7, Kmo, Akr1a1, Crym, Gatm, Sars1, Serpini2, Rps7-ps20, Nfib, Eef2, Cope, Espn, Vdac2,
Rufy1, Tyrobp, Rheb, Hmox1, Rbbp7, Cops6, Ldhal1, Jade1, Rtcb, Cox5a, Slc16a1, Parp16, Haao, Emc10, Tnfrsf12a, Stt3b, Picalm, Eif4a1, Sod1, Selenow, Tmem51, Etfb, Cisd3, Crat, Esd,
Apcs, Rpl32, Tuba1b, Ndufb7, Ncbp1, Manf, Rpl29, Trim35, Mmp2, Igfbp5, Ola1, Nrep, Rpsa, Fxyd2, Mif, Kmt2b, Rpl12, Diaph1, Abcc4, Cdc42, Adora3, Fads1, Rps8, G0s2, Srxn1,
Uqcc2, Cltrn, Macroh2a1, Add3, Tgm2, Anxa5, Rps3a, Khdc4, LOC685548, Dync1li2, Scn4a, Akr1b1, Wdr11, Mpp1, Myh9, Mrpl18, Fos, Inhbe, Col6a3, Anxa1, Maf, Eps8, Fbxw5, Isca1, Psmc2,
Mgp, Vim, Timm10, RGD1565157, Rbm8a, Slc25a30, Ndufs2, Dot1l, Tsen34, Eif4e, Ube2j2, Alas2, Ppa1, Cox7b, Arl6ip5, Rida, Dnajc15, Sod2, Atp2b1, Enpep, Vps25, Bckdhb, Wsb2, Chchd3, Rps11,
Tubb4b, Nedd4l, Hrg, Tpm2, Dgkg, Adamts1, Dcn, Dusp11, Stmn1, Tagln2, Paics, Klc4, Ewsr1, Pts, Atp5f1a, Tnc, Ibsp, Dpp7, Bola1, Calb1, Calm2, Apoe, Tacr1, Ybx1, Atp5pb,
Rpl35a, Rpl23, Zfp36l2, Bnip3l, Prph, Cfl1, Sparc, Nptxr, Psma5, Uqcrh, Psmd2, Fgl2, Cryab, Ndufa5, Tagln, Ostf1, Grhpr, Rps17, Hspa5, Ndufv2, Psph, Papss1, Clns1a, Gadd45a, Bag3,
Khk, Psma4, Hspe1, Gsta2, Anp32a, Rpl10, Kdm5b, Gclm, Rps15, Secisbp2l, Cxcl12, RGD1561181, Klf4, Mrps35, Tmed2, Rreb1, Eif5b-ps1, Defb1, Tatdn2, Mxd4, Acadl, Slc4a4, Selenoh, Tfam, Banf1,
Urod, Popdc2, Kcna2, Ap2m1, Rbis, Psma2, Fgf9, Ethe1, Jmjd1c, Lyz2, Psmb3, Sertad2, Tgoln2, Hmgb1, S100a4, Fbln5, Nedd8, Fahd2a, Rnaset2, Atp5mc1, Cops4, Sae1, Mrpl28, Rpl39, Ndufb8,
Mrpl27, Ndufs6, Palm2akap2, Pcolce, Irf2bpl, Ldhb, Acy1, RGD1564906, Cdk1, Wbp1l, Klc1, C5h1orf210, Rpl10a, Mpc1, Prodh2, Gsta3, Mgll, Ccl2, Prdx1, Flna, Prdx2, Ptcd3, Rps6, Ywhah, Rbp1,
Gda, Ankrd13c, Psmb4, Capn15, Atp5mf
